Organism: Homo sapiens
Source: Harmonizome dataset LINCS L1000 CMAP Signatures of Differentially Expressed Genes for Small Molecules
Set type: small molecule perturbation
Association: gene-small molecule associations by differential expression of gene following small molecule perturbation
Measurement: gene expression by L1000 assay

Increased expression (106):
1060P11.3, ABCC3, ACTA2, AGR2, ANGPTL2, ANK3, ANXA1, AREG, ATP9A, BAZ2B, BGN, CAMLG, CCDC28A, CCNG2, CD55, CDH11, CDKN1A, CDKN1B, CEACAM5, CEBPD, CHI3L1, COL10A1, COL3A1, COL5A2, COL8A2,
CXADR, CYTH1, DUSP6, EDN1, EFEMP1, ETHE1, ETV1, FANCL, FCGRT, FOXO4, GALC, GARRE1, GBP2, GDI1, GNB5, GOLGA8H, GSDMB, HAUS4, HES1, HMGB3, HNMT, HSD17B11, HSD17B2, ID4, IFI16,
IFNAR1, IGBP1, IKBKB, IRS2, ISLR, ITGBL1, ITPR3, KCNN4, KIZ, LETMD1, LPAR6, LTA4H, MAFF, MARCKSL1, MFAP2, MFGE8, MMP2, MPDZ, MTMR11, N4BP2L1, NFIB, NOP53, NOX4, PBX1, PBXIP1,
PDE4B, PDGFD, PGLS, PLAU, PLSCR4, PROM1, PSIP1, PTN, RGS5, RNASE4, RPS6KA5, SLC25A6, SOX4, SPRY2, SPSB3, STX1A, SULF1, SYNE2, TCEA2, TCF7L2, TGFB1I1, TIMP3, TMEFF1, TMSB15A, TMSB15B,
TNFSF10, TRAPPC6A, TRIM22, VCAN, WDR19, WEE1

Decreased expression (139):
- ABAT (4-aminobutyrate aminotransferase)
- ACSL1 (acyl-CoA synthetase long chain family member 1)
- ACSL3 (acyl-CoA synthetase long chain family member 3)
- ADAMTS1 (ADAM metallopeptidase with thrombospondin type 1 motif 1)
- ADGRG1 (adhesion G protein-coupled receptor G1)
- AFP (alpha fetoprotein)
- AGT (angiotensinogen)
- AHSG (alpha 2-HS glycoprotein)
- AIMP2 (aminoacyl tRNA synthetase complex interacting multifunctional protein 2)
- AK4 (adenylate kinase 4)
- ALB (albumin)
- ALDH18A1 (aldehyde dehydrogenase 18 family member A1)
- ALDOC (aldolase, fructose-bisphosphate C)
- APOA1 (apolipoprotein A1)
- APOA2 (apolipoprotein A2)
- APOB (apolipoprotein B)
- AQP3 (aquaporin 3 (Gill blood group))
- ARF4 (ARF GTPase 4)
- ASNS (asparagine synthetase (glutamine-hydrolyzing))
- ATP6V1D (ATPase H+ transporting V1 subunit D)
- BAG2 (BAG cochaperone 2)
- BCAT1 (branched chain amino acid transaminase 1)
- BNIP3 (BCL2 interacting protein 3)
- CA2 (carbonic anhydrase 2)
- CALB1 (calbindin 1)
- CALU (calumenin)
- CCDC86 (coiled-coil domain containing 86)
- CCL2 (C-C motif chemokine ligand 2)
- CHORDC1 (cysteine and histidine rich domain containing 1)
- CKB (creatine kinase B)
- COBLL1 (cordon-bleu WH2 repeat protein like 1)
- CRYAB (crystallin alpha B)
- CTSZ (cathepsin Z)
- CXCL14 (C-X-C motif chemokine ligand 14)
- CYCS (cytochrome c, somatic)
- DBI (diazepam binding inhibitor, acyl-CoA binding protein)
- DDIT4 (DNA damage inducible transcript 4)
- DEFB1 (defensin beta 1)
- DHCR24 (24-dehydrocholesterol reductase)
- DHCR7 (7-dehydrocholesterol reductase)
- DHRS2 (dehydrogenase/reductase 2)
- DLK1 (delta like non-canonical Notch ligand 1)
- EGF (epidermal growth factor)
- EIF2S1 (eukaryotic translation initiation factor 2 subunit alpha)
- ENO1 (enolase 1)
- FABP1 (fatty acid binding protein 1)
- FAH (fumarylacetoacetate hydrolase)
- FAM162A (family with sequence similarity 162 member A)
- FKBP14 (FKBP prolyl isomerase 14)
- FOLR1 (folate receptor alpha)
- GALNT2 (polypeptide N-acetylgalactosaminyltransferase 2)
- GLIPR1 (GLI pathogenesis related 1)
- GLRX2 (glutaredoxin 2)
- GPC3 (glypican 3)
- GPI (glucose-6-phosphate isomerase)
- GSPT1 (G1 to S phase transition 1)
- GYG1 (glycogenin 1)
- HIGD1A (HIG1 hypoxia inducible domain family member 1A)
- HMGCS1 (3-hydroxy-3-methylglutaryl-CoA synthase 1)
- HSPA5 (heat shock protein family A (Hsp70) member 5)
- HSPB8 (heat shock protein family B (small) member 8)
- ICAM1 (intercellular adhesion molecule 1)
- IGFBP3 (insulin like growth factor binding protein 3)
- IGFBP5 (insulin like growth factor binding protein 5)
- IL6ST (interleukin 6 cytokine family signal transducer)
- INSIG1 (insulin induced gene 1)
- KDELR2 (KDEL endoplasmic reticulum protein retention receptor 2)
- KDELR3 (KDEL endoplasmic reticulum protein retention receptor 3)
- L1CAM (L1 cell adhesion molecule)
- LEF1 (lymphoid enhancer binding factor 1)
- LOX (lysyl oxidase)
- LSS (lanosterol synthase)
- MAL (mal, T cell differentiation protein (MAL blood group))
- MAN1A1 (mannosidase alpha class 1A member 1)
- MARS1 (methionyl-tRNA synthetase 1)
- ME1 (malic enzyme 1)
- MSMO1 (methylsterol monooxygenase 1)
- MTCH2 (mitochondrial carrier 2)
- NIBAN1 (niban apoptosis regulator 1)
- NR3C1 (nuclear receptor subfamily 3 group C member 1)
- OAT (ornithine aminotransferase)
- ODC1 (ornithine decarboxylase 1)
- P3H2 (prolyl 3-hydroxylase 2)
- P4HA1 (prolyl 4-hydroxylase subunit alpha 1)
- P4HA2 (prolyl 4-hydroxylase subunit alpha 2)
- PAX8 (paired box 8)
- PCOLCE2 (procollagen C-endopeptidase enhancer 2)
- PDIA3 (protein disulfide isomerase family A member 3)
- PDXK (pyridoxal kinase)
- PDZK1 (PDZ domain containing 1)
- PEG10 (paternally expressed 10)
- PGC (progastricsin)
- PGK1 (phosphoglycerate kinase 1)
- PGM1 (phosphoglucomutase 1)
- PHGDH (phosphoglycerate dehydrogenase)
- PLOD2 (procollagen-lysine,2-oxoglutarate 5-dioxygenase 2)
- PNO1 (partner of NOB1 homolog)
- PNP (purine nucleoside phosphorylase)
- PON2 (paraoxonase 2)
- PPP1R3C (protein phosphatase 1 regulatory subunit 3C)
- PSAT1 (phosphoserine aminotransferase 1)
- PSMD14 (proteasome 26S subunit, non-ATPase 14)
- PSMG1 (proteasome assembly chaperone 1)
- PSPH (phosphoserine phosphatase)
- PTGDS (prostaglandin D2 synthase)
- PTX3 (pentraxin 3)
- QPRT (quinolinate phosphoribosyltransferase)
- RCAN1 (regulator of calcineurin 1)
- RDH11 (retinol dehydrogenase 11)
- RIOX2 (ribosomal oxygenase 2)
- RRAGD (Ras related GTP binding D)
- RRS1 (regulator of ribosome synthesis 1)
- SC5D (sterol-C5-desaturase)
- SCARB1 (scavenger receptor class B member 1)
- SCD (stearoyl-CoA desaturase)
- SELENOT (selenoprotein T)
- SERPIND1 (serpin family D member 1)
- SLC16A1 (solute carrier family 16 member 1)
- SLC2A6 (solute carrier family 2 member 6)
- SLC39A14 (solute carrier family 39 member 14)
- SLC7A5 (solute carrier family 7 member 5)
- SLPI (secretory leukocyte peptidase inhibitor)
- SQLE (squalene epoxidase)
- SRPRB (SRP receptor subunit beta)
- SSR1 (signal sequence receptor subunit 1)
- STIP1 (stress induced phosphoprotein 1)
- TARS1 (threonyl-tRNA synthetase 1)
- TCL1A (TCL1 family AKT coactivator A)
- TFRC (transferrin receptor)
- TNC (tenascin C)
- TNFAIP3 (TNF alpha induced protein 3)
- TNS1 (tensin 1)
- TPD52L1 (TPD52 like 1)
- UCHL3 (ubiquitin C-terminal hydrolase L3)
- UGT2B28 (UDP glucuronosyltransferase family 2 member B28)
- VDAC1 (voltage dependent anion channel 1)
- WT1 (WT1 transcription factor)
- XBP1 (X-box binding protein 1)
- YARS1 (tyrosyl-tRNA synthetase 1)

Gene list: BRD-K42918627_GSK-2126458_HA1E_24_h_0.04_um
